# Cell-essential genes from a targeted transcription factor screen in SUIT-2

Organism: Homo sapiens
Source: BioGRID ORCS
Library: Human Kinase Domain-Focused CRISPR Knockout Library (CRISPRn, knockout, Cas9)
Format: Pool, negative selection
Genes scored: 479
Analysis: Log2 Fold Change (L2FC)
Hit criterion: Score.1 (CRISPR Score (CS)) < -1.5
Study: Tarumoto Y (2018), PMID 29526696

this is not a genome-wide screen; the authors screened a targeted kinase domain library in AML versus non-AML cells

Hits (24):
- CHEK1 (checkpoint kinase 1): CRISPR Score (CS) -5.26
- PRP4K (pre-mRNA processing factor kinase PRP4K): CRISPR Score (CS) -5.14
- TRRAP (transformation/transcription domain associated protein): CRISPR Score (CS) -4.88
- CDK9 (cyclin dependent kinase 9): CRISPR Score (CS) -3.89
- CDK7 (cyclin dependent kinase 7): CRISPR Score (CS) -3.66
- BUB1B (BUB1 mitotic checkpoint serine/threonine kinase B): CRISPR Score (CS) -3.6
- AURKB (aurora kinase B): CRISPR Score (CS) -3.49
- PLK1 (polo like kinase 1): CRISPR Score (CS) -3.45
- ATR (ATR checkpoint kinase): CRISPR Score (CS) -3.37
- RIOK1 (RIO kinase 1): CRISPR Score (CS) -3.24
- TRPM7 (transient receptor potential cation channel subfamily M member 7): CRISPR Score (CS) -2.8
- TTK (TTK protein kinase): CRISPR Score (CS) -2.63
- CDK1 (cyclin dependent kinase 1): CRISPR Score (CS) -2.6
- CDC7 (cell division cycle 7): CRISPR Score (CS) -2.55
- PLK4 (polo like kinase 4): CRISPR Score (CS) -2.43
- PKMYT1 (protein kinase, membrane associated tyrosine/threonine 1): CRISPR Score (CS) -2.34
- RIOK2 (RIO kinase 2): CRISPR Score (CS) -2.19
- WEE1 (WEE1 G2 checkpoint kinase): CRISPR Score (CS) -2.11
- MTOR (mechanistic target of rapamycin kinase): CRISPR Score (CS) -1.91
- WNK1 (WNK lysine deficient protein kinase 1): CRISPR Score (CS) -1.79
- MKNK1 (MAPK interacting serine/threonine kinase 1): CRISPR Score (CS) -1.79
- CDK12 (cyclin dependent kinase 12): CRISPR Score (CS) -1.74
- AURKA (aurora kinase A): CRISPR Score (CS) -1.71
- VRK1 (VRK serine/threonine kinase 1): CRISPR Score (CS) -1.54

Cells: SUIT-2 (Pancreatic Cancer Cell Line)
Setup: Timecourse, 12 Doublings
Phenotype: cell proliferation
